Organism: Homo sapiens
Source: PROGENy, top 500 responsive genes
Method: consensus signature learned from many pathway perturbation experiments; genes are ordered by significance

Genes that rise when the pathway is active (381):
- NFKB1: weight 9.51
- CXCL3: weight 22.95
- NFKB2: weight 5.52
- NFKBIA: weight 11.44
- BCL2A1: weight 14.42
- BIRC3: weight 12.46
- CXCL2: weight 9.40
- NFKBIE: weight 8.21
- TNFAIP2: weight 10.91
- WTAP: weight 3.77
- SLC2A6: weight 9.73
- ICAM1: weight 18.37
- CCL20: weight 36.70
- NINJ1: weight 8.01
- TNFAIP3: weight 28.37
- CXCL8: weight 38.52
- IL6: weight 21.77
- RELB (RELB proto-oncogene, NF-kB subunit): weight 7.78
- CD83: weight 10.45
- TICAM1 (TIR domain containing adaptor molecule 1): weight 3.49
- CXCL1: weight 23.42
- RIPK2: weight 5.98
- INHBA: weight 12.47
- CSF2: weight 5.90
- TNIP1: weight 6.13
- DRAM1: weight 9.55
- TRAF1 (TNF receptor associated factor 1): weight 10.34
- IRAK2: weight 5.34
- TLR2: weight 5.41
- TNF: weight 18.64
- MSC: weight 6.36
- IKBKE: weight 3.34
- GCH1: weight 14.03
- CXCL5: weight 7.18
- IL1A: weight 8.11
- BID: weight 4.73
- PTX3: weight 21.25
- EHD1: weight 5.87
- CFLAR: weight 4.02
- SDC4: weight 8.15
- TNIP2: weight 3.31
- TNFSF15 (TNF superfamily member 15): weight 6.25
- IFNGR2: weight 6.02
- MAP3K8: weight 7.40
- IL1RN: weight 5.15
- CYLD: weight 2.77
- IL23A: weight 2.07
- IL36G: weight 9.83
- CCL2: weight 17.57
- KYNU: weight 6.40
- STAT5A: weight 3.99
- B4GALT1: weight 2.54
- IL1B: weight 21.66
- TNIP3: weight 8.26
- IFNAR2 (interferon alpha and beta receptor subunit 2): weight 4.68
- HIVEP1: weight 4.00
- NKX3-1: weight 2.37
- CFB: weight 6.31
- TRIP10 (thyroid hormone receptor interactor 10): weight 4.17
- CSF3: weight 4.90
- IRF1: weight 12.70
- TNFRSF9: weight 6.00
- CXCL6: weight 8.73
- NFKBIZ: weight 15.12
- CD40: weight 3.52
- OLR1: weight 7.84
- EFNA1: weight 11.43
- C11orf96: weight 4.57
- LTB (lymphotoxin beta): weight 3.19
- EBI3 (Epstein-Barr virus induced 3): weight 7.55
- IL7R: weight 8.81
- UBE2Z: weight 2.15
- SOCS3: weight 4.51
- ELOVL7: weight 8.79
- TIFA: weight 5.14
- REL: weight 4.71
- IL32: weight 10.45
- NFKBIB: weight 2.07
- STX11: weight 4.53
- KMO: weight 3.97
- ANKLE2: weight 2.21
- NECAP2: weight 2.44
- TNFAIP8 (TNF alpha induced protein 8): weight 4.94
- TNFAIP6: weight 19.18
- PPP4R4: weight 2.43
- RNF19B: weight 6.71
- HIVEP2 (HIVEP zinc finger 2): weight 3.95
- SOD2: weight 11.16
- ANKRD33B: weight 4.49
- SGPP2: weight 7.42
- BIRC2: weight 4.01
- CXCL11: weight 15.83
- SLC11A2: weight 2.69
- PRDM1: weight 4.42
- SLC41A2: weight 4.92
- TMEM217: weight 3.35
- IL15: weight 5.15
- CD80: weight 3.80
- MARCKS: weight 4.76
- IFIH1: weight 6.04
- EDN1: weight 6.23
- CLIC4: weight 4.16
- RELA: weight 1.93
- DENND5A: weight 3.74
- PLAU: weight 7.41
- N4BP1: weight 2.72
- TP53BP2: weight 2.70
- DTX2: weight 2.39
- DAPP1: weight 2.78
- TAPBP: weight 3.13
- CLDN1: weight 6.42
- IL15RA: weight 5.49
- AMPD3: weight 5.38
- RND1 (Rho family GTPase 1): weight 3.77
- CD44 (CD44 molecule (IN blood group)): weight 3.83
- SERPINA3: weight 7.01
- MRGPRX3: weight 6.80
- MMP10: weight 6.29
- CD70: weight 2.84
- GPR132: weight 2.57
- SERPINB9: weight 3.86
- RHCG: weight 2.33
- PLAGL2: weight 2.76
- UXS1: weight 3.62
- ZC3H12C: weight 3.75
- CLUHP3: weight 1.60
- C3: weight 8.24
- VCAM1: weight 5.57
- NOCT: weight 3.92
- C1QTNF1: weight 3.84
- PANX1: weight 3.31
- BMP2: weight 5.94
- PPP3CC: weight 1.27
- TCIM: weight 5.37
- PSTPIP2: weight 4.04
- DUSP16: weight 2.54
- TYMP: weight 3.20
- JUNB: weight 6.26
- DNAAF1: weight 2.32
- RAP2C (RAP2C, member of RAS oncogene family): weight 2.72
- TAP1: weight 7.08
- APBA3: weight 1.67
- IER3: weight 11.74
- HLA-F: weight 3.04
- CHST2: weight 2.89
- GSAP: weight 4.09
- HMGN2P46: weight 4.79
- LINC01465: weight 2.34
- CSF1: weight 3.32
- CD82: weight 3.81
- NFE2L3: weight 3.82
- ABTB2: weight 2.32
- LYN: weight 3.67
- IRGQ: weight 1.43
- NBN: weight 3.11
- POU2F2: weight 1.62
- MMP12: weight 4.28
- PIM3: weight 5.68
- ITGB8: weight 3.61
- SQOR: weight 4.54
- GBP3: weight 6.63
- TANK: weight 2.27
- CCL5: weight 13.19
- SLC39A8: weight 2.77
- PTGIR: weight 1.33
- CCL7: weight 2.93
- CREB3: weight 2.14
- ICOSLG: weight 2.08
- GBP2: weight 7.37
- IRAK3: weight 1.64
- SQSTM1: weight 2.90
- WNT5A: weight 3.70
- SOCS1: weight 2.78
- RNF144B: weight 4.74
- ETS1: weight 3.33
- TNC: weight 3.17
- MMP9: weight 8.33
- IL12B: weight 6.70
- PLAUR: weight 5.13
- PPP1R15A: weight 5.86
- IL18R1: weight 3.03
- CLEC4E: weight 1.87
- CD69: weight 4.95
- RIGI: weight 6.85
- LACTB: weight 3.15
- CYP7B1: weight 3.33
- UPB1: weight 1.27
- CDC42EP2: weight 2.45
- SRC (SRC proto-oncogene, non-receptor tyrosine kinase): weight 1.19
- BMAL2: weight 3.01
- SUSD6: weight 4.73
- OPTN: weight 4.12
- RHBDF2: weight 2.86
- LRP12: weight 2.99
- COXFA4L3: weight 19.32
- TNFAIP1: weight 2.09
- SBNO2: weight 1.72
- PLA2G4C: weight 2.02
- NAMPT (nicotinamide phosphoribosyltransferase): weight 5.99
- PDE4B: weight 3.34
- PML: weight 2.30
- ZMIZ2: weight 1.41
- CD274: weight 7.00
- PMAIP1: weight 8.15
- PTGS2 (prostaglandin-endoperoxide synthase 2): weight 12.47
- PDGFB: weight 2.34
- TSLP: weight 3.70
- CTHRC1 (collagen triple helix repeat containing 1): weight 5.95
- SRGN: weight 2.90
- CXCL10: weight 24.13
- GBP1: weight 7.42
- C10orf55: weight 1.68
- STAT4: weight 4.08
- SLC25A37: weight 2.23
- FEZ1 (fasciculation and elongation protein zeta 1): weight 2.28
- IL6ST (interleukin 6 cytokine family signal transducer): weight 2.27
- ARL5B: weight 4.11
- BTG3 (BTG anti-proliferation factor 3): weight 2.28
- IL4I1: weight 4.80
- PARP12: weight 4.76
- USP12: weight 2.22
- LINC00158: weight 3.24
- DAXX: weight 1.59
- NIPAL4: weight 2.65
- HS3ST3B1: weight 2.91
- TRIM47: weight 3.10
- S100A12: weight 2.93
- CASP5: weight 2.24
- TMEM106A (transmembrane protein 106A): weight 1.75
- SERPINB2: weight 8.99
- IRF7: weight 5.08
- P2RX4: weight 2.71
- CLEC2D: weight 1.93
- G0S2 (G0/G1 switch 2): weight 8.54
- CYP27B1: weight 3.19
- BDKRB1: weight 3.22
- PLK3: weight 2.66
- FMNL3: weight 2.90
- LIF: weight 6.61
- NECTIN2: weight 1.84
- USP43: weight 2.29
- SLC31A2: weight 3.23
- CASP7: weight 2.94
- TRAF3: weight 2.20
- CHMP4B: weight 1.72
- HCK: weight 3.44
- GRAMD1A: weight 2.77
- ADPRH: weight 1.27
- LHFPL6: weight 2.08
- PELI1: weight 3.50
- B4GALT5: weight 3.12
- CCL4: weight 15.71
- CCL8: weight 8.32
- PATL1: weight 1.86
- BTN2A1: weight 1.29
- MYO10: weight 2.54
- GP1BA: weight 1.62
- ISG20: weight 6.73
- CDKN2B: weight 2.45
- IGFL1: weight 5.43
- NR4A3: weight 3.83
- NEURL3: weight 3.50
- GPR84: weight 5.67
- ATP2B1: weight 3.76
- B2M: weight 2.17
- SCARF1: weight 1.30
- RILPL2: weight 2.99
- FBRS: weight 1.17
- ZBTB10: weight 2.27
- RAP1B: weight 2.06
- FCAR (Fc alpha receptor): weight 1.10
- PNPLA1 (patatin like domain 1, omega-hydroxyceramide transacylase): weight 1.23
- MSANTD3: weight 2.81
- MMP13: weight 4.46
- SLAMF7: weight 7.17
- JAK3: weight 0.97
- MT1M: weight 4.05
- FFAR2 (free fatty acid receptor 2): weight 2.17
- PDPN: weight 1.57
- DHX58: weight 2.81
- CANT1: weight 1.93
- CTSS: weight 3.95
- RCAN1: weight 2.60
- GRINA: weight 2.06
- CH25H: weight 3.29
- PDGFRL: weight 3.32
- IFIT3: weight 10.48
- SIX5: weight 0.92
- CD48: weight 2.03
- KCNJ2: weight 5.13
- MAFF: weight 6.35
- CCL19: weight 2.82
- KDM6B: weight 3.22
- PTAFR: weight 2.18
- SAMSN1: weight 2.19
- LAMB3: weight 4.29
- STARD5: weight 2.56
- DCUN1D3: weight 2.48
- FNDC3B: weight 2.46
- GPR176: weight 1.93
- EREG: weight 4.27
- KRT6B: weight 2.83
- TRAF2: weight 1.20
- TRIM36: weight 1.52
- ZNF697 (zinc finger protein 697): weight 2.25
- VNN1: weight 2.35
- CD47: weight 1.78
- KLF6: weight 3.58
- BTN2A2: weight 1.36
- MREG: weight 2.63
- TLNRD1: weight 2.27
- NFKBID: weight 1.94
- NCOA7 (nuclear receptor coactivator 7): weight 2.28
- CCNL1: weight 2.08
- AKR1B1: weight 4.36
- RHBDL2 (rhomboid like 2): weight 2.46
- ZBTB17: weight 0.91
- PPARD: weight 1.38
- SLC25A28: weight 1.95
- DNAJB5: weight 1.67
- CSRNP1: weight 4.60
- RARRES1: weight 5.03
- PTGER4: weight 3.68
- GRAMD2B: weight 2.67
- GBP5 (guanylate binding protein 5): weight 4.82
- CYTH1: weight 1.34
- GNA15: weight 1.76
- PIK3R5: weight 1.00
- HELZ2: weight 2.23
- KLF9: weight 1.74
- ZXDA: weight 1.79
- IRF2: weight 2.79
- PTPN1 (protein tyrosine phosphatase non-receptor type 1): weight 1.09
- PLA1A: weight 2.12
- ATF5: weight 1.47
- SYNGR3: weight 2.67
- PIK3AP1: weight 2.18
- MMP14: weight 2.01
- MTF1: weight 1.97
- CHST7 (carbohydrate sulfotransferase 7): weight 1.79
- IDO1: weight 7.40
- SDCBP: weight 2.24
- BAZ1A: weight 2.49
- TNFSF9: weight 3.74
- ARID5A: weight 1.58
- ETS2: weight 2.99
- RNF207: weight 0.69
- SLC7A2: weight 2.20
- CCR7: weight 4.69
- GBP4: weight 4.53
- ZNF267: weight 2.70
- NOD2: weight 1.83
- APOL3: weight 3.24
- SLC1A2: weight 1.32
- ZBTB46: weight 0.92
- CCL18: weight 1.37
- PARP14: weight 2.94
- CEBPD: weight 3.47
- APOL6: weight 3.56
- CD58: weight 2.09
- SLC12A7: weight 2.66
- IFIT2: weight 9.23
- GATA6 (GATA binding protein 6): weight 1.98
- MMP19: weight 1.30
- PPP1R18 (protein phosphatase 1 regulatory subunit 18): weight 2.54
- SAV1: weight 2.13
- PI3: weight 2.90
- OAS3: weight 4.31
- SLC9A8: weight 1.54
- LGALSL (galectin like): weight 2.30
- RRAD: weight 2.41
- IL10RA: weight 3.73
- SELE: weight 2.84
- CASP4: weight 1.71
- ETV3: weight 1.32
- SAMD9L: weight 5.19
- LITAF: weight 1.86
- ECE1 (endothelin converting enzyme 1): weight 1.90
- PNRC1: weight 5.27
- NAB1: weight 1.53
- NRP2: weight 1.66

Genes that fall when the pathway is active (119):
- POLG2 (DNA polymerase gamma 2, accessory subunit): weight -2.33
- ZNF589 (zinc finger protein 589): weight -1.52
- NFATC3 (nuclear factor of activated T cells 3): weight -1.70
- CEBPA (CCAAT enhancer binding protein alpha): weight -3.74
- THAP11 (THAP domain containing 11): weight -2.16
- BAG4 (BAG cochaperone 4): weight -1.99
- ABHD10 (abhydrolase domain containing 10, depalmitoylase): weight -2.75
- PIP4P2 (phosphatidylinositol-4,5-bisphosphate 4-phosphatase 2): weight -3.17
- FRAT2 (FRAT regulator of Wnt signaling pathway 2): weight -2.87
- NPRL2 (NPR2 like, GATOR1 complex subunit): weight -1.15
- SMARCA2 (SWI/SNF related BAF chromatin remodeling complex subunit ATPase 2): weight -1.47
- RNF125 (ring finger protein 125): weight -2.94
- MAPKAPK5-AS1 (MAPKAPK5 antisense RNA 1): weight -1.69
- NAA16 (N-alpha-acetyltransferase 16, NatA auxiliary subunit): weight -1.51
- MTARC1 (mitochondrial amidoxime reducing component 1): weight -3.03
- ZNF398 (zinc finger protein 398): weight -1.86
- SRPK2 (SRSF protein kinase 2): weight -1.43
- TEX2 (testis expressed 2): weight -2.35
- THYN1 (thymocyte nuclear protein 1): weight -2.28
- RHOBTB2 (Rho related BTB domain containing 2): weight -1.48
- STX10 (syntaxin 10): weight -1.66
- ZYG11B (zyg-11 family member B, cell cycle regulator): weight -2.55
- CLPX (caseinolytic mitochondrial matrix peptidase chaperone subunit X): weight -1.78
- JADE1 (jade family PHD finger 1): weight -2.54
- CIPC (CLOCK interacting pacemaker): weight -2.62
- XPA (XPA, DNA damage recognition and repair factor): weight -1.82
- CEP63 (centrosomal protein 63): weight -1.39
- ZNF57 (zinc finger protein 57): weight -2.46
- TRERF1 (transcriptional regulating factor 1): weight -2.02
- MBLAC2 (metallo-beta-lactamase domain containing 2): weight -2.17
- ZHX3 (zinc fingers and homeoboxes 3): weight -1.08
- HLTF (helicase like transcription factor): weight -2.71
- SDHAF1 (succinate dehydrogenase complex assembly factor 1): weight -1.45
- GGA2 (golgi associated, gamma adaptin ear containing, ARF binding protein 2): weight -1.26
- ZBTB18 (zinc finger and BTB domain containing 18): weight -1.84
- ALDH3A2 (aldehyde dehydrogenase 3 family member A2): weight -2.20
- IRAG2 (inositol 1,4,5-triphosphate receptor associated 2): weight -2.01
- PCM1 (pericentriolar material 1): weight -1.38
- PRAG1 (PEAK1 related, kinase-activating pseudokinase 1): weight -3.92
- OSGEPL1 (O-sialoglycoprotein endopeptidase like 1): weight -2.39
- LIAS (lipoic acid synthetase): weight -2.43
- IRF4 (interferon regulatory factor 4): weight -1.30
- PWWP3A (PWWP domain containing 3A, DNA repair factor): weight -1.30
- PDIK1L (PDLIM1 interacting kinase 1 like): weight -2.75
- NUDT6 (nudix hydrolase 6): weight -1.95
- PIP4K2B (phosphatidylinositol-5-phosphate 4-kinase type 2 beta): weight -0.86
- PDHB (pyruvate dehydrogenase E1 subunit beta): weight -1.64
- INTS8 (integrator complex subunit 8): weight -1.62
- PRKACB (protein kinase cAMP-activated catalytic subunit beta): weight -2.29
- NDUFB5 (NADH:ubiquinone oxidoreductase subunit B5): weight -1.59
- SLC35A1 (solute carrier family 35 member A1): weight -2.20
- ANKMY2 (ankyrin repeat and MYND domain containing 2): weight -2.12
- CCDC51 (coiled-coil domain containing 51): weight -2.02
- SLC25A38 (solute carrier family 25 member 38): weight -1.52
- ABCC5 (ATP binding cassette subfamily C member 5): weight -1.47
- HADH (hydroxyacyl-CoA dehydrogenase): weight -1.99
- RWDD3 (RWD domain containing 3): weight -1.68
- PTCD3 (pentatricopeptide repeat domain 3): weight -1.42
- ZBTB44 (zinc finger and BTB domain containing 44): weight -1.97
- CNOT7 (CCR4-NOT transcription complex subunit 7): weight -1.27
- EIF3L (eukaryotic translation initiation factor 3 subunit L): weight -1.51
- VPS26B (VPS26 retromer complex component B): weight -1.53
- PPIL3 (peptidylprolyl isomerase like 3): weight -1.82
- DIS3L (DIS3 like exosome 3'-5' exoribonuclease): weight -2.50
- DEF6 (DEF6 guanine nucleotide exchange factor): weight -1.28
- CRTAP (cartilage associated protein): weight -1.50
- MTERF2 (mitochondrial transcription termination factor 2): weight -2.08
- GPD1L (glycerol-3-phosphate dehydrogenase 1 like): weight -3.46
- OXA1L (OXA1L mitochondrial inner membrane insertase): weight -1.63
- RITA1 (RBPJ interacting and tubulin associated 1): weight -1.37
- GDE1 (glycerophosphodiester phosphodiesterase 1): weight -1.92
- DBT (dihydrolipoamide branched chain transacylase E2): weight -1.33
- NAA40 (N-alpha-acetyltransferase 40, NatD catalytic subunit): weight -1.76
- LUC7L3 (LUC7 like 3 pre-mRNA splicing factor): weight -1.30
- FRAT1 (FRAT regulator of Wnt signaling pathway 1): weight -2.82
- PURA (purine rich element binding protein A): weight -1.00
- IARS2 (isoleucyl-tRNA synthetase 2, mitochondrial): weight -1.63
- FAM217B (family with sequence similarity 217 member B): weight -3.44
- SDHAF3 (succinate dehydrogenase complex assembly factor 3): weight -2.25
- PREPL (prolyl endopeptidase like): weight -1.64
- TRIT1 (tRNA isopentenyltransferase 1): weight -1.57
- ASB13 (ankyrin repeat and SOCS box containing 13): weight -1.95
- BTBD1 (BTB domain containing 1): weight -1.22
- IMP3 (IMP U3 small nucleolar ribonucleoprotein 3): weight -2.19
- ZNF420 (zinc finger protein 420): weight -2.31
- RGS14 (regulator of G protein signaling 14): weight -1.07
- NUDT16 (nudix hydrolase 16): weight -1.21
- MLLT10 (MLLT10 histone lysine methyltransferase DOT1L cofactor): weight -0.90
- UBAC1 (UBA domain containing 1): weight -1.48
- PPP2R5A (protein phosphatase 2 regulatory subunit B'alpha): weight -1.16
- PLA2G12A (phospholipase A2 group XIIA): weight -1.80
- CSTF1 (cleavage stimulation factor subunit 1): weight -1.58
- AGGF1 (angiogenic factor with G-patch and FHA domains 1): weight -1.22
- RPRD2 (regulation of nuclear pre-mRNA domain containing 2): weight -1.43
- AFG3L2 (AFG3 like matrix AAA peptidase subunit 2): weight -0.98
- MRPS30 (mitochondrial ribosomal protein S30): weight -1.64
- SNX30 (sorting nexin family member 30): weight -3.20
- CETN3 (centrin 3): weight -1.95
- ORMDL1 (ORMDL sphingolipid biosynthesis regulator 1): weight -1.44
- SEC11A (SEC11 homolog A, signal peptidase complex subunit): weight -1.01
- ASTE1 (asteroid structure-specific endonuclease 1): weight -1.66
- C15orf61 (chromosome 15 open reading frame 61): weight -2.63
- HHEX (hematopoietically expressed homeobox): weight -2.88
- ZNF573 (zinc finger protein 573): weight -2.77
- ZNF174 (zinc finger protein 174): weight -1.00
- XPO7 (exportin 7): weight -1.07
- MIS18BP1 (MIS18 binding protein 1): weight -2.06
- SYK (spleen associated tyrosine kinase): weight -1.19
- ADH5 (alcohol dehydrogenase 5 (class III), chi polypeptide): weight -1.40
- RGS18 (regulator of G protein signaling 18): weight -2.50
- ERLIN2 (ER lipid raft associated 2): weight -1.39
- LYL1 (LYL1 basic helix-loop-helix family member): weight -1.40
- METAP1 (methionyl aminopeptidase 1): weight -1.72
- PTPN4 (protein tyrosine phosphatase non-receptor type 4): weight -1.21
- ZZZ3 (zinc finger ZZ-type containing 3): weight -1.42
- CXCR2 (C-X-C motif chemokine receptor 2): weight -1.84
- STRBP (spermatid perinuclear RNA binding protein): weight -1.45
- ECI2 (enoyl-CoA delta isomerase 2): weight -1.70
- CTCF (CCCTC-binding factor): weight -1.33

Pathway: NFkB
